# LJP006 MDAMB231 24H-celastrol-1.11

Organism: Homo sapiens
Source: Enrichr library LINCS L1000 Chem Pert
Set type: genes differentially expressed after treatment with a drug or compound
Resource: https://clue.io/

Up-regulated or higher (75):
- ABHD4 (abhydrolase domain containing 4, N-acyl phospholipase B)
- AKR1C3 (aldo-keto reductase family 1 member C3)
- ARG2 (arginase 2)
- ARMCX3 (armadillo repeat containing X-linked 3)
- ASNS (asparagine synthetase (glutamine-hydrolyzing))
- ATF3 (activating transcription factor 3)
- CBS (cystathionine beta-synthase)
- CD55 (CD55 molecule (Cromer blood group))
- CEMIP2 (cell migration inducing hyaluronidase 2)
- CHORDC1 (cysteine and histidine rich domain containing 1)
- CLDN3 (claudin 3)
- CTH (cystathionine gamma-lyase)
- CTSL (cathepsin L)
- CYP1B1 (cytochrome P450 family 1 subfamily B member 1)
- CYTIP (cytohesin 1 interacting protein)
- DDIT3 (DNA damage inducible transcript 3)
- DHRS2 (dehydrogenase/reductase 2)
- DHRS7 (dehydrogenase/reductase 7)
- DNAJB1 (DnaJ heat shock protein family (Hsp40) member B1)
- DNTTIP2 (deoxynucleotidyltransferase terminal interacting protein 2)
- EIF5 (eukaryotic translation initiation factor 5)
- FAM110B (family with sequence similarity 110 member B)
- FBXL12 (F-box and leucine rich repeat protein 12)
- FOSL2 (FOS like 2, AP-1 transcription factor subunit)
- FOXO4 (forkhead box O4)
- FTH1 (ferritin heavy chain 1)
- GABARAPL1 (GABA type A receptor associated protein like 1)
- GADD45B (growth arrest and DNA damage inducible beta)
- GATA3 (GATA binding protein 3)
- GLA (galactosidase alpha)
- HBB (hemoglobin subunit beta)
- HBEGF (heparin binding EGF like growth factor)
- HES1 (hes family bHLH transcription factor 1)
- HMOX1 (heme oxygenase 1)
- HSPA13 (heat shock protein family A (Hsp70) member 13)
- HSPA1A (heat shock protein family A (Hsp70) member 1A)
- HSPA6 (heat shock protein family A (Hsp70) member 6)
- HSPA8 (heat shock protein family A (Hsp70) member 8)
- HSPB1 (heat shock protein family B (small) member 1)
- HSPH1 (heat shock protein family H (Hsp110) member 1)
- IL1R2 (interleukin 1 receptor type 2)
- ISG20 (interferon stimulated exonuclease gene 20)
- JMJD6 (jumonji domain containing 6, arginine demethylase and lysine hydroxylase)
- KDM5A (lysine demethylase 5A)
- KLHL24 (kelch like family member 24)
- LGMN (legumain)
- MAP1LC3B (microtubule associated protein 1 light chain 3 beta)
- MIR22HG (MIR22 host gene)
- MLLT11 (MLLT11 transcription factor 7 cofactor)
- MMP19 (matrix metallopeptidase 19)
- MT1M (metallothionein 1M)
- PCOLCE (procollagen C-endopeptidase enhancer)
- PELI1 (pellino E3 ubiquitin protein ligase 1)
- PFN2 (profilin 2)
- PLA2G2A (phospholipase A2 group IIA)
- PLIN2 (perilipin 2)
- QPRT (quinolinate phosphoribosyltransferase)
- RNF114 (ring finger protein 114)
- RYBP (RING1 and YY1 binding protein)
- SAR1A (secretion associated Ras related GTPase 1A)
- SAT1 (spermidine/spermine N1-acetyltransferase 1)
- SERPINH1 (serpin family H member 1)
- SLC1A4 (solute carrier family 1 member 4)
- SLC2A3 (solute carrier family 2 member 3)
- SLC7A11 (solute carrier family 7 member 11)
- SLC7A8 (solute carrier family 7 member 8)
- SOD2 (superoxide dismutase 2)
- SQSTM1 (sequestosome 1)
- STAB1 (stabilin 1)
- TARS1 (threonyl-tRNA synthetase 1)
- TDO2 (tryptophan 2,3-dioxygenase)
- TPD52L1 (TPD52 like 1)
- TWIST1 (twist family bHLH transcription factor 1)
- WIPI1 (WD repeat domain, phosphoinositide interacting 1)
- ZFP36 (ZFP36 zinc finger CCCH-type)

Down-regulated or lower (70):
- PLS1 (plastin 1)
- FGFR3 (fibroblast growth factor receptor 3)
- GNB1 (G protein subunit beta 1)
- PLOD2 (procollagen-lysine,2-oxoglutarate 5-dioxygenase 2)
- FAM3C (FAM3 metabolism regulating signaling molecule C)
- ICMT (isoprenylcysteine carboxyl methyltransferase)
- DPYSL2 (dihydropyrimidinase like 2)
- ID1 (inhibitor of DNA binding 1)
- PBX1 (PBX homeobox 1)
- F3 (coagulation factor III, tissue factor)
- ACAT1 (acetyl-CoA acetyltransferase 1)
- EIF5A (eukaryotic translation initiation factor 5A)
- PNMA2 (PNMA family member 2)
- ENO1 (enolase 1)
- IGFBP2 (insulin like growth factor binding protein 2)
- NR2F1 (nuclear receptor subfamily 2 group F member 1)
- LGR4 (leucine rich repeat containing G protein-coupled receptor 4)
- PEG10 (paternally expressed 10)
- PLAT (plasminogen activator, tissue type)
- CALM1 (calmodulin 1)
- PCCB (propionyl-CoA carboxylase subunit beta)
- ABLIM1 (actin binding LIM protein 1)
- MAMLD1 (mastermind like domain containing 1)
- DAG1 (dystroglycan 1)
- CIRBP (cold inducible RNA binding protein)
- TUBA1A (tubulin alpha 1a)
- NMT2 (N-myristoyltransferase 2)
- TMX1 (thioredoxin related transmembrane protein 1)
- MYO5C (myosin VC)
- ID4 (inhibitor of DNA binding 4)
- GTPBP8 (GTP binding protein 8)
- NFKBIA (NFKB inhibitor alpha)
- B3GNT1
- PLK1 (polo like kinase 1)
- SELL (selectin L)
- SH3BGRL (SH3 domain binding glutamate rich protein like)
- PSD3 (pleckstrin and Sec7 domain containing 3)
- CAV2 (caveolin 2)
- NRP1 (neuropilin 1)
- DUT (deoxyuridine triphosphatase)
- TMEM47 (transmembrane protein 47)
- CPA3 (carboxypeptidase A3)
- GRIA2 (glutamate ionotropic receptor AMPA type subunit 2)
- SLC4A4 (solute carrier family 4 member 4)
- COL4A5 (collagen type IV alpha 5 chain)
- LGALS3BP (galectin 3 binding protein)
- AREG (amphiregulin)
- JADE2 (jade family PHD finger 2)
- MCM2 (minichromosome maintenance complex component 2)
- TMEM123 (transmembrane protein 123)
- DKK3 (dickkopf Wnt signaling pathway inhibitor 3)
- SEMA3C (semaphorin 3C)
- HLTF (helicase like transcription factor)
- TCF4 (transcription factor 4)
- SLC16A3 (solute carrier family 16 member 3)
- ANXA6 (annexin A6)
- HLA-DQA1 (major histocompatibility complex, class II, DQ alpha 1)
- ERLIN1 (ER lipid raft associated 1)
- RTN1 (reticulon 1)
- TSPAN6 (tetraspanin 6)
- GRB14 (growth factor receptor bound protein 14)
- CERK (ceramide kinase)
- GATM (glycine amidinotransferase)
- HOOK2 (hook microtubule tethering protein 2)
- RAC2 (Rac family small GTPase 2)
- EREG (epiregulin)
- TACSTD2 (tumor associated calcium signal transducer 2)
- DCK (deoxycytidine kinase)
- SERPINE2 (serpin family E member 2)
- MANSC1 (MANSC domain containing 1)
